# GSE226452 1 V 2 IMIQUIMOD MOUSE

Organism: Mus musculus
Source: Enrichr library RummaGEO DrugPerturbations 2025
Set type: genes differentially expressed after treatment with a drug or compound
Resource: https://rummageo.com/

Up-regulated or higher (421):
6430548M08Rik, Abca7, Abcb11, Abcc3, Abcg1, Ablim1, Acap3, Acp7, Actr3, Ada, Adgrg5, Aloxe3, Als2cl, Ampd3, Ankrd37, Antxrl, Ap5z1, Aqp3, Arhgap22, Arhgap27, Arhgap45, Arhgap9, Arhgef10l, Arid5a, Armc7,
Arrdc1, Artn, Asb2, Asprv1, Atg9b, Atp13a5, Atp6v0c, Atp6v1b2, B3gnt2, B4galnt1, Bahd1, Bcl3, Bdkrb2, Bend4, Bicra, Bin2, Blk, Bmp2k, Borcs6, Brip1, Btbd3, Camk1d, Capn15, Card9, Casp14,
Cass4, Castor2, Ccdc88b, Ccdc88c, Ccnl2, Cd247, Cd3g, Cd4, Cdc14b, Cdhr1, Cdk2ap2, Cdsn, Cemip, Cerk, Cflar, Chst4, Clcf1, Cln8, Clu, CMTM2, Cnfn, Cnppd1, Coro1a, Cpa4, Cpa5,
Cpxm1, Crabp2, Crct1, Cry1, Csf3r, Csk, Ctsa, Ctsh, Cxcr6, Cyp8b1, Dapp1, Degs2, Dgkq, Dhrs9, Dhx34, Diaph1, Dip2b, Dlgap4, Dnase1l2, Dnase2b, Dock6, Dok3, Dtx2, Duox1, Duoxa1,
Dusp14, Efhd2, Elf4, Ell2, Enah, Endou, Entpd7, Epgn, Epn3, Ercc1, Ern1, Esyt3, Fabp5, Fads6, Fam110a, Fam193b, Fam43a, Fbrs, Fetub, Fgd3, Fgr, Flvcr2, Fmnl1, Fnbp1, Fndc11,
Fndc9, Foxj2, Fpr1, Fpr2, Frmd8, Galnt7, Gapt, Gas1, Gba1, Gba2, Gjb1, Gjb6, Glipr1, Glrx, Gmip, Gpr132, Gpr15lg, Gpr84, Gpsm1, Gramd1c, Gramd2b, Grap2, Grem1, Grhl3, Grk2,
Gsto1, Has3, Hbegf, Herpud1, Hexb, Hexim1, Hk2, Hlx, Homer3, Hpse, Hs3st1, Icam1, Ier3, Ikbke, Il10ra, Il19, Il24, Il33, Il36b, Il36g, Il36rn, Ina, Ing2, Ip6k1, Ipcef1,
Ippk, Irak4, Irx5, Itch, Itgb4, Ivl, Kctd11, Kctd4, Kdm2a, Rbp2, Khdc4, KIAA0930, Klc1, Klhl18, Klhl21, Klk13, Klk7, Klk8, Klk9, Kprp, Krt14, Krt16, Krt6a, Krt6b, Ksr1,
Lars2, Lat, Lcn2, Leng8, Lgi2, Lpar5, Lrrc32, Lrrk1, Ltb, Macir, Madd, Mafb, Maff, Map3k11, Map3k14, Map3k8, Mapk13, Mapk14, Mapk6, Mapkapk2, Marchf3, Mast3, Max, Mbd6, Mcl1,
Mefv, Metrnl, Mfsd11, Mink1, Mmp13, Mtf1, Mthfr, Mxd1, Myzap, N4bp1, Nab1, Napsa, Nbeal2, Nccrp1, Ncf4, Ncoa3, Neurl3, Nfe2l2, Nfkb1, Nfkbie, Nfkbiz, Nfya, Nkpd1, Nod1, Notch3,
Nox3, Npepps, Nuak2, Oser1, Otub2, Ovol1, Pak1ip1, Parp8, Pcdh1, Pdcd1, Perm1, Pgcka1, Pik3cd, Pilra, Pim1, Pim2, Pitpnm3, Pitx1, Pla2g4b, Pla2g4d, Pla2g4f, Plau, Plcg2, Plcxd1, Plcxd2,
Pld2, Pld3, Plek, Plekhb2, Plekhm1, Plk3, Plxnb2, Pnpla1, Podnl1, Ppard, Ppp1r9b, Prg4, Ptafr, Ptgir, Ptpn5, Ptprz1, Pura, Rab24, Rab31, Rab5a, Ralgds, Rap1gap, Rap2a, Rasal3, Rassf5,
Relb, Rfx1, Rhog, Rnf207, Rnf225, Rnf31, Rnf44, Rnpep, Rpl34, Rps27a, Rps6ka1, Rps6ka4, Rps6kb2, Rptn, Rsrp1, Rusc2, S100a8, S100a9, Safb2, Samd12, Scart1, Scnn1g, Sdcbp2, Selplg, Serpina9,
Serpinb11, Serpinb12, Spic, Setd1b, Spp1, Sh2d5, Sh3bp1, Sh3bp2, Sirt7, Skap2, Slc11a2, Slc15a3, Slc15a4, Slc25a48, Slc26a1, Slc2a1, Slc35f6, Slc45a4, Slc66a1, Slc66a2, Slc8b1, Slc9a1, Slpi, Smagp, Smpd1,
Smpd3, Snap29, Snx20, Snx22, Socs3, Sprr1b, Sptlc2, Ssh3, Stard3, Stat6, Stk4, Stk40, Sult2b1, Syngr2, Tbc1d10b, Tbc1d10c, Tbc1d14, Tbx6, Tcf23, Tead4, Tex101, Tfe3, Tgm3, Themis2, Tlnrd1,
Tlr6, Tmcc1, Tmem229b, Tmem40, Tmem51, Tmem86a, Tmem94, Tmigd1, Tnf, Tnfrsf21, Tnfsf14, Tnip1, Tnrc18, Tor4a, Lcp1, Tpra1, Trappc14, Trex2, Trhr, Trim41, Trmt1l, Trpv2, Tsc22d2, Tubgcp6, Twf1,
Ubash3b, Ubl3, Ugcg, Unc13b, Vasn, Vasp, Vav1, Vmp1, Vps37b, Wdr26, Wdr81, Wdr91, Wnk1, Wnt16, Ypel3, Zc3h12d, Zdhhc18, Zfp36l1, Zfp36l2, Zfp710, Zswim4

Down-regulated or lower (450):
Vash2, Krtap16-1, Gabrp, Sost, Krt27, Heph, Septin2, Gprasp3, Col6a2, Tusc3, Pex3, Golm2, Acat1, Ptch1, Ptn, Arl4a, Ska2, Susd4, Glipr2, Il11ra1, Mc1r, Tnmd, Sertad4, Pphln1, Cyp24a1,
Fndc4, Nipsnap1, Tnfrsf19, Lgr5, Dct, Pctp, Fkbp14, Tceal9, Tmem237, Msx1, Tfb1m, Dlx2, Smarce1, Ipo11, Foxe1, Arl6, Sdhb, Crispld1, Gpc4, Lmo4, Gtf3c6, Casq2, Ndp, Zfp428, Mgll,
Anp32e, Ascl4, Tyr, Myb, Abca4, Cops3, Hsd11b2, Slc6a2, Wnt5a, Rspo2, Farp1, Adamts17, Psma4, Cdc23, Fus, Kif7, Krtap17-1, Slc7a8, Bbs4, Ccp110, Pmel, Fbp1, Slc38a4, Slc30a3, Rtca,
Chst3, Kcne1, Crnn, Krt35, Lgr4, Calm2, Tpm1, Avpr1a, Emp1, Cdh18, Cfap99, Bambi, Ccdc136, Gli1, Snrpd3, Nmral1, Tyrp1, Ndc1, Ncald, Arl2bp, Lepr, Zfp365, Dlx4, Krtap24-1, Tceal3,
Dclk1, Nmi, Hapln3, Myl1, Prss35, Ptch2, Cdr2, Cdh6, U2af1, Pclo, Npy4r, Arrdc3, Mrpl3, Bcat1, Rida, Eci2, Il15ra, Acan, Cxxc4, Lrig1, Macroh2a2, Plpp4, Tesc, Notum, Fgfr2,
Hnrnpa1, Lyg2, Sarnp, Atad1, Nup210, Rbp7, Fkbp1a, Tubb4a, Tipin, Lef1, Tcf12, Ppfibp1, Ankrd28, Kremen2, Nid2, Wnt10b, Hnrnpdl, Bnc2, Spry4, Tchh, Thy1, Acaca, Pax1, Adamts18, Echdc1,
Triqk, Fzd3, Slc24a5, Tenm4, Ilf2, Col5a3, Pafah1b2, Htr1d, Cdh11, Shisa4, Bacc1, Clec11a, Gap43, Fancc, Capn8, Ift80, Dsg4, Ywhae, Gadd45g, Bmp4, Pitrm1, Mc3r, Gpx7, Sct, Galnt5,
Isoc1, Snx4, Unc5c, Morn4, Eif2b3, Ubxn2a, Cntfr, Zmym4, Trps1, Wnt5b, Amhr2, Ccnd2, Tiam2, Wif1, Cyp27b1, Dclk3, KIAA2012, Gmps, Hnrnpk, Prdx4, Golga7b, Ccser2, Tspan18, Pdzrn3, Lamc3,
Rbbp7, Cps1, Fbn1, Pcnp, Eda, Corin, Tspan6, Zfp367, Awat2, Sox5, Plpp5, Cux1, Thap12, Ndufc2, Kcnab2, Mt4, Ncam1, Ror2, Prlr, Hnrnpa2b1, Pdp1, Dlx1, Prmt1, Lap3, Cfap144,
Ret, Tubgcp2, Rpap3, Dld, Cbx3, Cers5, Col6a3, Cers4, Wls, Gldn, Bcan, Smc1a, Alcam, Slc39a10, Col11a1, Krtap7-1, Aard, Kcnj3, Ppid, Ddx1, Fads2, Wdr31, Kash5, Tagln3, Egfl6,
Rprml, Slc7a6, Sgms2, Fam171b, Mycn, Seh1l, Sox11, Rflnb, Akr1b1, Fjx1, Prps2, Epha8, Mettl24, Trpm8, Nectin3, Calu, Polr2b, Slc5a7, Plod2, Frzb, Lypd6, Ptpn9, Wdr89, Mc5r, Stmn1,
Dtymk, Btf3l4, Fmr1, Ptpn4, Gstt4, Krtap11-1, Bach2, Clic6, Mlph, Cnn3, Snx7, Sntb1, Arpp21, Ptgds, Fgf10, Plat, Alx4, Cbs, Cav3, Oca2, Minar2, Exosc2, Golim4, Ndufs1, Acoxl,
Gpr37, Zfp575, Krt28, Abhd3, Ctnnal1, Smim32, Cacna1g, Cnpy4, Atxn10, Cryl1, Tuba1a, Krt73, Cspg4, Scube1, Scml2, Aptx, Nap1l1, Ndrg4, Ccdc34, Dkk1, Sh3rf1, Bmpr1a, Lrrc15, Kcnk16, Eny2,
Upk1b, Pspc1, Foxj1, Rarres1, Prmt5, Ip6k2, Trpm1, Dtl, Cd164, Ctxn1, Arl15, Rasl11b, Pkp2, Cybrd1, Samd15, Dhx9, Hmgb3, Msx2, Bmper, Tceal5, Lxn, Maged1, Gli2, Adamts9, Pdha1,
Dnaja1, Plk4, Sms, Fgd1, Rbbp4, Cirbp, Krt72, Mns1, Cenpn, Elovl5, Galnt14, Edn1, Htatsf1, Fam98b, Lingo1, Ackr4, Pdhb, Nedd9, Gja3, Kctd6, Spo11, Atl3, Mcm6, Tceal8, Ttyh2,
Ywhaq, Neo1, Vcan, Serpine2, Epha7, Actbl2, Cdkl2, Kcns2, Adam12, Pank3, Rpp30, Rftn2, Hnrnpr, Mthfd1, Frem1, Lancl2, Cldn10, Creb3l1, Rtl9, Tmtc4, Naaladl2, Col15a1, Aifm1, Anp32b, Galk1,
Klf11, Plppr5, Gtpbp10, Mex3a, H1f0, Uxs1, Wasf1, Ctxnd1, Arl1, Acy1, Atl2, Lrrc40, Cnih2, Lhx2, Tmem209, Ift56, Fbn2, Fam216a, Apela, Il1f10, Eddm3b, Parn, Trdmt1, Enpp1, Krt26,
Ift57, Hoxc13, Gclc, Nucks1, Cadm1, Scube3, Oxct2a, Shh, Sardh, Padi3, H1f10, Krt25, Elp2, Casq1, Hspb8, Hmgb1, Sh3pxd2a, Nfyb, Mcoln3, Cldn14, Vma21, Sinhcaf, Tfam, Lgr6, Hlcs

Study: GSE226452
